# Erythromycin_SNU-423

Organism: Homo sapiens
Source: Harmonizome dataset Tahoe Therapeutics Tahoe 100M Perturbation Atlas
Set type: drug perturbation
Association: gene-drug perturbation associations by differential expression of gene following drug perturbation
Measurement: gene expression by RNA-seq

Erythromycin perturbation in SNU-423 cell line (Tahoe Therapeutics)

Increased expression (100):
- HSP90AB1 (heat shock protein 90 alpha family class B member 1)
- EEF2 (eukaryotic translation elongation factor 2)
- PABPC1 (poly(A) binding protein cytoplasmic 1)
- UGCG (UDP-glucose ceramide glucosyltransferase)
- MYH9 (myosin heavy chain 9)
- OGA (O-GlcNAcase)
- ELL2 (elongation factor for RNA polymerase II 2)
- NPM1 (nucleophosmin 1)
- GAPDH (glyceraldehyde-3-phosphate dehydrogenase)
- RPS2 (ribosomal protein S2)
- RPS6 (ribosomal protein S6)
- ATP13A3 (ATPase 13A3)
- MXI1 (MAX interactor 1, dimerization protein)
- LAMP2 (lysosome associated membrane protein 2)
- ANLN (anillin, actin binding protein)
- TSC22D2 (TSC22 domain family member 2)
- FLNA (filamin A)
- PCBP2 (poly(rC) binding protein 2)
- EEF1A1 (eukaryotic translation elongation factor 1 alpha 1)
- FTH1 (ferritin heavy chain 1)
- HELZ (helicase with zinc finger)
- NUCKS1 (nuclear casein kinase and cyclin dependent kinase substrate 1)
- ESYT2 (extended synaptotagmin 2)
- HNRNPA1 (heterogeneous nuclear ribonucleoprotein A1)
- EIF1 (eukaryotic translation initiation factor 1)
- SDC4 (syndecan 4)
- KDM3A (lysine demethylase 3A)
- PGAM4 (phosphoglycerate mutase family member 4)
- RPL4 (ribosomal protein L4)
- UBR2 (ubiquitin protein ligase E3 component n-recognin 2)
- PNISR (PNN interacting serine and arginine rich protein)
- BHLHE40 (basic helix-loop-helix family member e40)
- PUM2 (pumilio RNA binding family member 2)
- UBA6 (ubiquitin like modifier activating enzyme 6)
- P4HA1 (prolyl 4-hydroxylase subunit alpha 1)
- MKI67 (marker of proliferation Ki-67)
- CCNL1 (cyclin L1)
- EZR (ezrin)
- RICTOR (RPTOR independent companion of MTOR complex 2)
- RNF145 (ring finger protein 145)
- RBM39 (RNA binding motif protein 39)
- RLF (RLF zinc finger)
- NONO (non-POU domain containing octamer binding)
- TIAL1 (TIA1 cytotoxic granule associated RNA binding protein like 1)
- TPM3 (tropomyosin 3)
- PHIP (PHIP subunit of CUL4-Ring ligase complex)
- SRRM1 (serine and arginine repetitive matrix 1)
- HIF1A (hypoxia inducible factor 1 subunit alpha)
- MLLT10 (MLLT10 histone lysine methyltransferase DOT1L cofactor)
- TMF1 (TATA element modulatory factor 1)
- GOLGA4 (golgin A4)
- LUC7L3 (LUC7 like 3 pre-mRNA splicing factor)
- SNX3 (sorting nexin 3)
- CENPF (centromere protein F)
- CKAP5 (cytoskeleton associated protein 5)
- NAP1L1 (nucleosome assembly protein 1 like 1)
- EIF4H (eukaryotic translation initiation factor 4H)
- NUP153 (nucleoporin 153)
- SNX2 (sorting nexin 2)
- PTBP3 (polypyrimidine tract binding protein 3)
- NPEPPS (aminopeptidase puromycin sensitive)
- USP37 (ubiquitin specific peptidase 37)
- TEX10 (testis expressed 10)
- CALM2 (calmodulin 2)
- DHFR (dihydrofolate reductase)
- NCKAP1 (NCK associated protein 1)
- WAC (WW domain containing adaptor with coiled-coil)
- EIF2S3 (eukaryotic translation initiation factor 2 subunit gamma)
- MARCHF6 (membrane associated ring-CH-type finger 6)
- WDR43 (WD repeat domain 43)
- SPAG9 (sperm associated antigen 9)
- SFTPA2 (surfactant protein A2)
- TOP2B (DNA topoisomerase II beta)
- ARL8B (ARF like GTPase 8B)
- TFG (trafficking from ER to golgi regulator)
- TOP2A (DNA topoisomerase II alpha)
- BTAF1 (B-TFIID TATA-box binding protein associated factor 1)
- NT5C2 (5'-nucleotidase, cytosolic II)
- CHD1 (chromodomain helicase DNA binding protein 1)
- FHIP1A (FHF complex subunit HOOK interacting protein 1A)
- PRRC2C (proline rich coiled-coil 2C)
- PER1 (period circadian regulator 1)
- BCLAF1 (BCL2 associated transcription factor 1)
- CD99 (CD99 molecule (Xg blood group))
- ZNF292 (zinc finger protein 292)
- CTNNB1 (catenin beta 1)
- IPMK (inositol polyphosphate multikinase)
- TPD52 (tumor protein D52)
- MIS18BP1 (MIS18 binding protein 1)
- H1-4 (H1.4 linker histone, cluster member)
- DYRK1A (dual specificity tyrosine phosphorylation regulated kinase 1A)
- LCORL (ligand dependent nuclear receptor corepressor like)
- UBQLN1 (ubiquilin 1)
- HNRNPH1 (heterogeneous nuclear ribonucleoprotein H1)
- NGLY1 (N-glycanase 1)
- TNRC6A (trinucleotide repeat containing adaptor 6A)
- YWHAG (tyrosine 3-monooxygenase/tryptophan 5-monooxygenase activation protein gamma)
- NUP58 (nucleoporin 58)
- NEK7 (NIMA related kinase 7)
- CREBRF (CREB3 regulatory factor)

Decreased expression (100):
VIM SOD2 CD44 IQCJ-SCHIP1 GLIS3 IGFBP3 HSPA5 HSP90B1 FRMD4A HMGA2 KCNMA1 HLA-B EXT1 GBE1 AGAP1 VCL AKAP12 COL6A3 CDH13 IER3 PDE10A LDHA BICC1 IMMP2L MAGI2
DIAPH2 ZSWIM6 DCBLD2 VCAN FN1 DST SDK1 PLIN2 TANC2 GRIN2A EDIL3 ATXN1 P4HB HDAC9 CANX SMYD3 ENO1 TPM4 ZBTB20 PAPPA ZMYND8 MARCKS NAV1 FNDC3B LRRFIP1
IL1RAPL1 RNF213 GPC6 EGFR CALR ZBTB38 TPT1 RPS24 TFPI ATRX TNS3 RBMS3 LPP ABCA1 FRMPD4 RAD51B IFI16 NABP1 TRIO TMSB10 FBXL7 GOLGB1 C3 MORF4L2 ASPH
STAT1 ANKS1B RPL23 ADAM12 RPL35A KYNU PNRC1 UBE2E2 PTPRK PSD3 NHS SLC38A1 GNB1 AHNAK TPM1 SOX5 ITGA2 TMEM132D MYCBP2 INTS6 PARP14 AFF3 SUPT3H RIGI IFI6
